# LY2090314_Hs 766T

Organism: Homo sapiens
Source: Harmonizome dataset Tahoe Therapeutics Tahoe 100M Perturbation Atlas
Set type: drug perturbation
Association: gene-drug perturbation associations by differential expression of gene following drug perturbation
Measurement: gene expression by RNA-seq

LY2090314 perturbation in Hs 766T cell line (Tahoe Therapeutics)

Increased expression (100):
MEF2A, CLU, MTSS1, ESYT2, IGF2, CEMIP, MT2A, B2M, NRIP1, SQLE, AKAP9, GPRC5A, ITCH, CDKN2A, RAI14, ARRDC3, APLP2, KMT2E, BARX2, TGM2, GOLGA4, RPS8, SLK, GAPDH, TMF1,
EIF1, KTN1, DSTN, RPS4X, MBNL2, PPFIBP1, FTH1, DHRS3, NFATC2, COG6, PTK2, UBE2H, SCD, TRAM1, RPS6, PTPN1, YBX1, FNDC3B, KDM2A, TTC3, ARHGAP21, LDHA, MT1E, EXT1, OPTN,
NPM1, LAMA5, DPM1, GBP2, SEPTIN9, HSP90B1, SRP54, CD47, SKAP2, N4BP2L2, COPA, RAB22A, CBFA2T2, RPL21, SMG1, FAM114A1, ARF4, ELL2, BRD2, UGCG, EEF2, CTNNA1, FTL, OGT, DSPP,
ACBD3, ETS2, RERE, ZNF654, NFKBIA, UBE2D3, ITGA2, FNBP4, CLTC, DSCAM, FRMD6, ZBTB43, CAMK1D, LYST, HIVEP2, YBX3, AP3S1, CPEB2, TMTC2, ALDH3A1, ARID4B, SPIRE1, CDCP1, PABPC1, PLPP1

Decreased expression (100):
- CD55 (CD55 molecule (Cromer blood group))
- IL1RAPL1 (interleukin 1 receptor accessory protein like 1)
- TIMP3 (TIMP metallopeptidase inhibitor 3)
- DPYD (dihydropyrimidine dehydrogenase)
- AHNAK (AHNAK nucleoprotein)
- SULF1 (sulfatase 1)
- PALM2AKAP2 (PALM2 and AKAP2 fusion)
- ABI3BP (ABI family member 3 binding protein)
- SLC35F3 (solute carrier family 35 member F3)
- HSPA5 (heat shock protein family A (Hsp70) member 5)
- KCNMA1 (potassium calcium-activated channel subfamily M alpha 1)
- CAV1 (caveolin 1)
- TRIO (trio Rho guanine nucleotide exchange factor)
- FN1 (fibronectin 1)
- HIVEP3 (HIVEP zinc finger 3)
- TMSB4X (thymosin beta 4 X-linked)
- FLNB (filamin B)
- ALCAM (activated leukocyte cell adhesion molecule)
- RIGI (RNA sensor RIG-I)
- ACTN4 (actinin alpha 4)
- PDLIM5 (PDZ and LIM domain 5)
- MECOM (MDS1 and EVI1 complex locus)
- PDE4D (phosphodiesterase 4D)
- MACF1 (microtubule actin crosslinking factor 1)
- RASAL2 (RAS protein activator like 2)
- HMGA2 (high mobility group AT-hook 2)
- SMYD3 (SET and MYND domain containing 3)
- RABGAP1L (RAB GTPase activating protein 1 like)
- PHLDB2 (pleckstrin homology like domain family B member 2)
- C4BPB (complement component 4 binding protein beta)
- RAD51B (RAD51 paralog B)
- ZC3HAV1 (zinc finger CCCH-type containing, antiviral 1)
- FUT8 (fucosyltransferase 8)
- PSD3 (pleckstrin and Sec7 domain containing 3)
- VCL (vinculin)
- CDH11 (cadherin 11)
- TPT1 (tumor protein, translationally-controlled 1)
- ADAMTS6 (ADAM metallopeptidase with thrombospondin type 1 motif 6)
- MAML2 (mastermind like transcriptional coactivator 2)
- CDK6 (cyclin dependent kinase 6)
- PRSS23 (serine protease 23)
- CRACDL (CRACD like)
- MYO10 (myosin X)
- HSPG2 (heparan sulfate proteoglycan 2)
- ZMYND8 (zinc finger MYND-type containing 8)
- ACTG1 (actin gamma 1)
- FRMD4B (FERM domain containing 4B)
- UTRN (utrophin)
- ZEB1 (zinc finger E-box binding homeobox 1)
- YWHAB (tyrosine 3-monooxygenase/tryptophan 5-monooxygenase activation protein beta)
- HNRNPA2B1 (heterogeneous nuclear ribonucleoprotein A2/B1)
- SAMD9 (sterile alpha motif domain containing 9)
- CSMD2 (CUB and Sushi multiple domains 2)
- MAP4K4 (mitogen-activated protein kinase kinase kinase kinase 4)
- AFG2A (AAA ATPase AFG2A)
- DIAPH3 (diaphanous related formin 3)
- KIAA1671 (KIAA1671)
- MTAP (methylthioadenosine phosphorylase)
- GBE1 (1,4-alpha-glucan branching enzyme 1)
- ARPC5 (actin related protein 2/3 complex subunit 5)
- FOXO1 (forkhead box O1)
- ZNFX1 (zinc finger NFX1-type containing 1)
- PGK1 (phosphoglycerate kinase 1)
- PLEC (plectin)
- EFNA5 (ephrin A5)
- ANO1 (anoctamin 1)
- FLNA (filamin A)
- GNAS (GNAS complex locus)
- TNS3 (tensin 3)
- BRIP1 (BRCA1 interacting DNA helicase 1)
- CAP1 (cyclase associated actin cytoskeleton regulatory protein 1)
- POTEF (POTE ankyrin domain family member F)
- MYOF (myoferlin)
- PRKDC (protein kinase, DNA-activated, catalytic subunit)
- ARF1 (ARF GTPase 1)
- S100A10 (S100 calcium binding protein A10)
- RAB7A (RAB7A, member RAS oncogene family)
- TENM4 (teneurin transmembrane protein 4)
- FSTL1 (follistatin like 1)
- ST3GAL6 (ST3 beta-galactoside alpha-2,3-sialyltransferase 6)
- SOX5 (SRY-box transcription factor 5)
- RGS4 (regulator of G protein signaling 4)
- ACTN1 (actinin alpha 1)
- TM4SF1 (transmembrane 4 L six family member 1)
- SULF2 (sulfatase 2)
- RPS24 (ribosomal protein S24)
- PALLD (palladin, cytoskeletal associated protein)
- ADAMTS16 (ADAM metallopeptidase with thrombospondin type 1 motif 16)
- EIF4G3 (eukaryotic translation initiation factor 4 gamma 3)
- CAVIN1 (caveolae associated protein 1)
- RUNX1 (RUNX family transcription factor 1)
- WSB1 (WD repeat and SOCS box containing 1)
- DOCK9 (dedicator of cytokinesis 9)
- ZNF217 (zinc finger protein 217)
- CSE1L (chromosome segregation 1 like)
- AGMO (alkylglycerol monooxygenase)
- RALY (RALY heterogeneous nuclear ribonucleoprotein)
- DDX60 (DExD/H-box helicase 60)
- ANLN (anillin, actin binding protein)
- ABL2 (ABL proto-oncogene 2, non-receptor tyrosine kinase)
